# Bexarotene_NCI-H23

Organism: Homo sapiens
Source: Harmonizome dataset Tahoe Therapeutics Tahoe 100M Perturbation Atlas
Set type: drug perturbation
Association: gene-drug perturbation associations by differential expression of gene following drug perturbation
Measurement: gene expression by RNA-seq

Bexarotene perturbation in NCI-H23 cell line (Tahoe Therapeutics)

Increased expression (100):
AKAP12, SCD, GAPDH, COPA, ABCA1, VMP1, TXNRD1, ERRFI1, ZCCHC7, PGK1, SMAD3, EEF2, RSF1, STAT3, DSCAM, RERE, MBD5, AKT3, YBX3, SEC31A, EHBP1, KMT2A, ERBIN, MDGA2, ATXN2,
ERO1A, NUFIP2, EML4, AGAP1, ACSL3, KRT18, ASH1L, PHF21A, VCL, CANX, HSP90B1, DARS1, DENND1A, TPM3, MON2, KDM2A, TBC1D5, SBNO1, TIPARP, TRIO, MCL1, PPIL4, ARF4, KCNMA1, TANC2,
NBEAL1, LMAN1, UBXN7, CDK13, GPHN, DIAPH2, GPRC5A, SBF2, P4HA1, MTHFD2, MYL12B, ZKSCAN1, EIF4G3, CEP250, HERC4, WASF2, SEC24A, AFF3, TPM2, KPNB1, SMURF2, NR6A1, HDGF, TMEM14B, GOLGA4,
VCP, PYGL, NABP1, SCN8A, FOS, TMEM39A, CAPZA1, PIBF1, AKAP13, ANKIB1, RBFOX2, STAU1, XPOT, PCLO, HSP90AB1, PARD3, WDR3, ZMYND8, ENSA, EIF4B, ZNF638, USP34, TMTC2, R3HDM1, NFIA

Decreased expression (100):
- TFPI2 (tissue factor pathway inhibitor 2)
- PDE4D (phosphodiesterase 4D)
- RPS2 (ribosomal protein S2)
- RBM39 (RNA binding motif protein 39)
- EIF4G2 (eukaryotic translation initiation factor 4 gamma 2)
- NIPBL (NIPBL cohesin loading factor)
- RPL26 (ribosomal protein L26)
- KTN1 (kinectin 1)
- HSP90AA1 (heat shock protein 90 alpha family class A member 1)
- CENPF (centromere protein F)
- STAT1 (signal transducer and activator of transcription 1)
- SYNE2 (spectrin repeat containing nuclear envelope protein 2)
- IGF1R (insulin like growth factor 1 receptor)
- NHS (NHS actin remodeling regulator)
- PDE10A (phosphodiesterase 10A)
- RPS29 (ribosomal protein S29)
- RPS12 (ribosomal protein S12)
- DNAH14 (dynein axonemal heavy chain 14)
- POLR2A (RNA polymerase II subunit A)
- TAS2R14 (taste 2 receptor member 14)
- HNRNPU (heterogeneous nuclear ribonucleoprotein U)
- HNRNPH1 (heterogeneous nuclear ribonucleoprotein H1)
- PPFIA1 (PPFI scaffold protein A1)
- ERC1 (ELKS/RAB6-interacting/CAST family member 1)
- RTN4 (reticulon 4)
- THSD4 (thrombospondin type 1 domain containing 4)
- CSGALNACT1 (chondroitin sulfate N-acetylgalactosaminyltransferase 1)
- RPLP1 (ribosomal protein lateral stalk subunit P1)
- TOP2A (DNA topoisomerase II alpha)
- CCND2 (cyclin D2)
- PARP14 (poly(ADP-ribose) polymerase family member 14)
- RPL23 (ribosomal protein L23)
- ADARB2 (adenosine deaminase RNA specific B2 (inactive))
- HNRNPA2B1 (heterogeneous nuclear ribonucleoprotein A2/B1)
- ZFR (zinc finger RNA binding protein)
- RRM2 (ribonucleotide reductase regulatory subunit M2)
- RIMS2 (regulating synaptic membrane exocytosis 2)
- CDKAL1 (CDKAL1 threonylcarbamoyladenosine tRNA methylthiotransferase)
- RBM33 (RNA binding motif protein 33)
- RPL36 (ribosomal protein L36)
- ACTG1 (actin gamma 1)
- WWOX (WW domain containing oxidoreductase)
- RPS6 (ribosomal protein S6)
- SEPTIN7 (septin 7)
- RPL9 (ribosomal protein L9)
- E2F3 (E2F transcription factor 3)
- STK4 (serine/threonine kinase 4)
- RPL38 (ribosomal protein L38)
- MDM2 (MDM2 proto-oncogene)
- POTEF (POTE ankyrin domain family member F)
- RPTOR (regulatory associated protein of MTOR complex 1)
- MAN1A2 (mannosidase alpha class 1A member 2)
- LATS2 (large tumor suppressor kinase 2)
- RSRC2 (arginine and serine rich coiled-coil 2)
- NPM1 (nucleophosmin 1)
- ROCK2 (Rho associated coiled-coil containing protein kinase 2)
- MIS18BP1 (MIS18 binding protein 1)
- DDAH1 (dimethylarginine dimethylaminohydrolase 1)
- MARCHF4 (membrane associated ring-CH-type finger 4)
- IGF2 (insulin like growth factor 2)
- RGS20 (regulator of G protein signaling 20)
- TUBB4B (tubulin beta 4B class IVb)
- TRIP12 (thyroid hormone receptor interactor 12)
- TUBA1B (tubulin alpha 1b)
- BMP5 (bone morphogenetic protein 5)
- ASPM (assembly factor for spindle microtubules)
- DOCK3 (dedicator of cytokinesis 3)
- AGBL4 (AGBL carboxypeptidase 4)
- LARP4B (La ribonucleoprotein 4B)
- EGR1 (early growth response 1)
- PUM2 (pumilio RNA binding family member 2)
- RPL5 (ribosomal protein L5)
- TWF1 (twinfilin actin binding protein 1)
- FERMT2 (FERM domain containing kindlin 2)
- GEN1 (GEN1 structure-specific endonuclease)
- RPL7 (ribosomal protein L7)
- CKAP2 (cytoskeleton associated protein 2)
- OSBPL8 (oxysterol binding protein like 8)
- GSK3B (glycogen synthase kinase 3 beta)
- ADGRG6 (adhesion G protein-coupled receptor G6)
- PRRC2C (proline rich coiled-coil 2C)
- RPS10 (ribosomal protein S10)
- PRRC2B (proline rich coiled-coil 2B)
- IPO7 (importin 7)
- AGFG1 (ArfGAP with FG repeats 1)
- PPP6R3 (protein phosphatase 6 regulatory subunit 3)
- ELL2 (elongation factor for RNA polymerase II 2)
- TASOR2 (transcription activation suppressor family member 2)
- ZNF207 (zinc finger protein 207)
- CCDC91 (coiled-coil domain containing 91)
- RPS15 (ribosomal protein S15)
- YWHAB (tyrosine 3-monooxygenase/tryptophan 5-monooxygenase activation protein beta)
- FLNA (filamin A)
- TJP1 (tight junction protein 1)
- NUP205 (nucleoporin 205)
- DEK (DEK proto-oncogene)
- HMGA1 (high mobility group AT-hook 1)
- DDX17 (DEAD-box helicase 17)
- GNAS (GNAS complex locus)
- ARMH4 (armadillo like helical domain containing 4)
